AF-16-GB72_0.01uM
Homo sapiens, Harmonizome dataset NIBR DRUG-seq U2OS MoA Box Gene Expression Profiles

Dose=0.01uM, SR9238, LXR inverse agonist;Inverse agonist of LXR;NR1H3 gene modulator targeting NR1H2, NR1H3 (Novartis, 71478195)

Link: https://pubchem.ncbi.nlm.nih.gov/compound/71478195
Set type: drug perturbation
Association: gene-drug perturbation associations by differential expression of gene following drug perturbation
Measurement: gene expression by RNA-seq

Increased expression (2):
MYL6 PFDN2
